Gene set: CPC006 HA1E 24H-ver155008-11.1
Species: Homo sapiens
Database: Enrichr library LINCS L1000 Chem Pert
Set type: genes differentially expressed after treatment with a drug or compound
Resource: https://clue.io/

Up-regulated or higher (63):
ABCF2, AKR1C3, ALDH7A1, APOBEC3A, APOOL, ARID5B, BAG4, BRD4, C14orf93, CARD8, CASQ1, CCDC30, CCKBR, CCL18, CDH6, COL2A1, CRYGB, CRYGC, CYP1A2, DAPK1, DDX47, DELEC1, DHRS7, EID1, EIF4E,
ELAVL4, EPS8, FOXI1, GMDS, GNAT1, GPR63, GTF2H2B, HNRNPH2, HTR5A, INF2, ING1, IPO5, ITGBL1, ITPR1, KLK5, KRT5, KRT84, LIN7C, LOC400084, LOXL1, LOXL3, NPAS1, NPBWR2, NPR1, NPR2,
NPRL3, PMP22, QKI, RETSAT, SHB, SYK, SYTL2, TRIM13, TSKU, UGCG, XBP1, XIST, ZNF768

Down-regulated or lower (76):
ABCB6, ACAA2, ACOX1, ADH5, AKT1, AMOT, ANXA11, APC2, APIP, ARHGAP19, ARHGAP22, BCL11A, BUB1, CA12, CACYBP, CASKIN2, CCND2, CCNF, CDKN2D, CEP104, CIZ1, CLTA, CR2, DCK, DHRS2,
DRAM1, DYRK2, E2F4, EDA, EPHX2, EXT2, FAIM, FGG, GADD45B, GAPDH, GCAT, GPRASP3, GRK4, GRN, GTF2E2, H2AZ2, HAGH, HFE, ITGB3, KCNG1, KCNJ12, KCTD12, KIF17, NARS1, NAXD,
NKAPD1, NOTCH1, NUBP2, P4HA2, PDPK1, PGRMC1, PRLH, PTK2B, PTPRC, RENBP, RNPS1, SLC38A6, SPAG1, SSBP2, TKFC, TP53BP1, XK, YJU2, ZNF783, ZNF787, ZNF79, ZNHIT2, ZNHIT3, ZNHIT6, ZSCAN12,
ZYX
